Set: FOXP1
Species: Homo sapiens
Database: Harmonizome dataset CM4AI KOLF21J CRISPRi Gene Perturbation Atlas
Description: forkhead box P1. This gene belongs to subfamily P of the forkhead box (FOX) transcription factor family. Forkhead box transcription factors play important roles in the regulation of tissue- and cell type-specific gene transcription during both development and adulthood. Forkhead box P1 protein contains both DNA-binding- and protein-protein binding-domains. This gene may act as a tumor suppressor as it is lost in several tumor types and maps to a chromosomal region (3p14.1) reported to contain a tumor suppressor gene(s). Alternative splicing results in multiple transcript variants encoding different isoforms. [provided by RefSeq, Jul 2008] (NCBI Entrez Gene Database, 27086)
Set type: gene perturbation
Association: gene-gene perturbation associations by differential expression of gene A following perturbation of gene B
Measurement: gene expression by RNA-seq

Increased expression (211):
TBX20, PCDHB7, SSTR1, GLYAT, UNC13C, DRICH1, TMEM191B, GJB2, BMP8B, ARSF, ADRB2, PRELP, CD1C, NDRG1, XPNPEP2, UPK3A, TMEM225, PDE6A, FGF21, PARP3, SLC26A1, SERPINA11, SLC39A8, FAM221B, CXCL2,
CSNK2A3, RNF39, SLC22A9, GPAT2, STAP1, CAMK1G, PCDHGA12, KRTAP4-9, DHRS9, ATOH8, BFSP2, B3GNT3, PCDH8, GNAT1, RPUSD3, LCN15, SPNS2, OR51L1, DPPA3, COPZ2, S100A1, TWIST1, LY6S-AS1, TNFSF8, XKRX,
F5, SYT15, MROH5, UBE2E1, PRG4, PCDHGC3, ASIC3, TAF9B, FAM220A, PKD2L1, AGA-DT, H2BW2, CCN5, LORICRIN, GUCY1A1, ST6GALNAC2, GPR33, TCERG1L, KRT86, ASIC4, TAS1R1, ARHGAP15, OVOL3, C1orf162, MSGN1,
MSX2, CBLN3, EDAR, TEX101, ERAS, FPR1, NHLRC4, TLR4, TFEC, ADIG, ALG10B, BARX2, CELA2A, PIWIL1, FAM186A, C1QTNF8, ARHGEF38, MIP, FAM153A, GPR119, ANKRD63, GSTT2B, EBLN1, CTSO, CNTF,
CA5A, HBE1, KRTAP5-11, GFI1B, LRRC46, APBB1IP, EBF2, NPIPB15, MORC1, LRRC25, STAB1, NANOGNB, LYZ, DLX3, P2RY13, ISL1, HRCT1, ITGB7, C2CD4B, DRD4, ENTPD8, FIBIN, MAB21L2, SPINK9, NPFFR1,
TRADD, ZC3H12D, SLC6A17, CALHM3, OLFML1, PLA2G4E, PHOX2A, GOLGA8M, SLCO1C1, CYP3A43, RIIAD1, CCDC177, TGM4, PGPEP1L, CLNK, POPDC2, LPO, TRPM8, DMRTB1, RAD9B, IRX4, PSMA8, CPN2, ALOX5AP, FAIM2,
PRR15L, TM4SF19, MT1M, ADAM18, PIK3R6, MAGEB17, CIB3, PLA2G5, PPP1R27, GRAPL, ACSM4, ELMOD3, ANPEP, MFNG, DHRS1, UBA6, ILRUN, CRISPLD2, COPB1, BUD31, CCDC192, PARS2, KCNC4, KIF18B, DNAH12,
NR1I2, CCDC154, LRRIQ4, AGXT2, GSTO1, SH3GL1, DNAAF1, PPP1R14C, TAFA4, ENO3, PPIP5K2, STK32A, PDK1, TSN, FAM228B, PRKAR2A, CFAP46, RDH5, CLPTM1L, RHOB, SPMIP4, DOCK2, MME, TMEM87B, DYNLT5,
ACP2, CNKSR3, IWS1, SYTL2, SYBU, DENND5B, GATAD2B, MRPS25, SRSF6, TRAPPC9, MAL2

Decreased expression (104):
DCAF4L1, ZNF536, ROM1, DAND5, SUN3, SLC22A1, ZMYND12, VSIG1, SEMG1, ANO1, TMEM86A, ADAM20, CD48, CRX, FGD3, NCCRP1, COL20A1, PTAFR, FXYD2, MEDAG, CD101, ASCL5, PLAT, PRM1, SCD5,
VSTM1, HLA-DOB, RNF170, RTL9, PTH2R, GOLGA8H, GSDMA, LDB3, PCDH19, LTB4R2, SHISA4, TSNAXIP1, INPP1, FAM86B2, FRAT1, BCL3, RGS19, OMG, C22orf23, KDM3A, AGO2, SYT9, ZXDB, PURA, TMEM258,
ARL10, B3GALT4, DRAM1, BIVM, NDUFA8, TNNI3K, RPL21, PRKCD, PCLAF, BACH1, COL6A1, TUBA1B, CTNNAL1, FOXP1, LAMA1, ZBTB17, GALNT11, USP21, GREB1L, CXCL17, RAB9B, IRS4, OSBPL11, PTPN21, MSTO1,
ZBTB11, NCOA1, ATN1, BIRC2, BAZ1B, ADO, CFAP97, JMY, TMEM109, FBXO44, SPX, RGPD6, C1orf50, NTMT2, TEDC1, DNAI2, MTHFD2L, PAQR8, PLIN2, KIFC2, PDE8A, MTCH1, MRPL46, KLHL32, MYOZ1,
NOMO2, ITGA3, CLTA, CD24
